# finasteride-2206

Organism: Homo sapiens
Source: Harmonizome dataset CMAP Signatures of Differentially Expressed Genes for Small Molecules
Set type: small molecule perturbation
Association: gene-small molecule associations by differential expression of gene following small molecule perturbation
Measurement: gene expression by microarray

Increased expression (98):
- ABCA1 (ATP binding cassette subfamily A member 1)
- ABCG1 (ATP binding cassette subfamily G member 1)
- ABHD2 (abhydrolase domain containing 2, acylglycerol lipase)
- ABHD6 (abhydrolase domain containing 6, acylglycerol lipase)
- ABLIM1 (actin binding LIM protein 1)
- ACAN (aggrecan)
- ACTC1 (actin alpha cardiac muscle 1)
- ACVR2A (activin A receptor type 2A)
- AGFG1 (ArfGAP with FG repeats 1)
- ALOXE3 (arachidonate epidermal lipoxygenase 3)
- AP3S2 (adaptor related protein complex 3 subunit sigma 2)
- APOL2 (apolipoprotein L2)
- ATG10 (autophagy related 10)
- ATG3 (autophagy related 3)
- ATP9B (ATPase phospholipid transporting 9B)
- BAZ2B (bromodomain adjacent to zinc finger domain 2B)
- BORCS6 (BLOC-1 related complex subunit 6)
- BRS3 (bombesin receptor subtype 3)
- BTRC (beta-transducin repeat containing E3 ubiquitin protein ligase)
- C3orf18 (chromosome 3 open reading frame 18)
- CFAP410 (cilia and flagella associated protein 410)
- CHN2 (chimerin 2)
- CHPF (chondroitin polymerizing factor)
- CLCA2 (chloride channel accessory 2)
- CLTA (clathrin light chain A)
- CYP2A6 (cytochrome P450 family 2 subfamily A member 6)
- DDAH2 (DDAH family member 2, ADMA-independent)
- DLGAP4 (DLG associated protein 4)
- DRC9 (dynein regulatory complex subunit 9)
- DSC3 (desmocollin 3)
- DSCAM (DS cell adhesion molecule)
- DYRK2 (dual specificity tyrosine phosphorylation regulated kinase 2)
- EDNRA (endothelin receptor type A)
- ELL (elongation factor for RNA polymerase II)
- ERC2-IT1 (ERC2 intronic transcript 1)
- F5 (coagulation factor V)
- FAM163A (family with sequence similarity 163 member A)
- FGF23 (fibroblast growth factor 23)
- FOXD1 (forkhead box D1)
- FOXO1 (forkhead box O1)
- FSCN3 (fascin actin-bundling protein 3)
- FZD4 (frizzled class receptor 4)
- GFER (growth factor, augmenter of liver regeneration)
- GPR162 (G protein-coupled receptor 162)
- GPX2 (glutathione peroxidase 2)
- GSTT4 (glutathione S-transferase theta 4)
- IDH3G (isocitrate dehydrogenase (NAD(+)) 3 non-catalytic subunit gamma)
- IL6ST (interleukin 6 cytokine family signal transducer)
- ITGA10 (integrin subunit alpha 10)
- KCNQ1 (potassium voltage-gated channel subfamily Q member 1)
- KIF25 (kinesin family member 25)
- LDLR (low density lipoprotein receptor)
- LGALS4 (galectin 4)
- LILRA6 (leukocyte immunoglobulin like receptor A6)
- LMOD1 (leiomodin 1)
- MBD3 (methyl-CpG binding domain protein 3)
- MBNL1 (muscleblind like splicing regulator 1)
- MFAP3L (microfibril associated protein 3 like)
- MSRB2 (methionine sulfoxide reductase B2)
- MVP (major vault protein)
- NOX1 (NADPH oxidase 1)
- NPPA (natriuretic peptide A)
- NRP1 (neuropilin 1)
- OLFML2B (olfactomedin like 2B)
- PAPPA (pappalysin 1)
- PDE8B (phosphodiesterase 8B)
- PDGFB (platelet derived growth factor subunit B)
- PHLDB1 (pleckstrin homology like domain family B member 1)
- PICALM (phosphatidylinositol binding clathrin assembly protein)
- PLA2G6 (phospholipase A2 group VI)
- PLD3 (phospholipase D family member 3)
- PLEKHA1 (pleckstrin homology domain containing A1)
- PLPP3 (phospholipid phosphatase 3)
- PMP22 (peripheral myelin protein 22)
- POFUT1 (protein O-fucosyltransferase 1)
- POLL (DNA polymerase lambda)
- POU2F2 (POU class 2 homeobox 2)
- PTEN (phosphatase and tensin homolog)
- RB1 (RB transcriptional corepressor 1)
- RGS12 (regulator of G protein signaling 12)
- RIBC2 (RIB43A domain with coiled-coils 2)
- SIN3B (SIN3 transcription regulator family member B)
- SLC48A1 (solute carrier family 48 member 1)
- SLN (sarcolipin)
- SORBS3 (sorbin and SH3 domain containing 3)
- SPTB (spectrin beta, erythrocytic)
- SYNC (syncoilin, intermediate filament protein)
- TNIK (TRAF2 and NCK interacting kinase)
- TRMT44 (tRNA methyltransferase 44 homolog)
- UMPS (uridine monophosphate synthetase)
- UPF3A (UPF3A regulator of nonsense mediated mRNA decay)
- UPK1A (uroplakin 1A)
- VASH1 (vasohibin 1)
- VCL (vinculin)
- XPNPEP2 (X-prolyl aminopeptidase 2)
- ZFYVE9 (zinc finger FYVE-type containing 9)
- ZNF280B (zinc finger protein 280B)
- ZSCAN18 (zinc finger and SCAN domain containing 18)

Decreased expression (99):
- CES3 (carboxylesterase 3)
- P2RY6 (pyrimidinergic receptor P2Y6)
- PNRC1 (proline rich nuclear receptor coactivator 1)
- SERGEF (secretion regulating guanine nucleotide exchange factor)
- STARD5 (StAR related lipid transfer domain containing 5)
- CBX4 (chromobox 4)
- TSPAN13 (tetraspanin 13)
- PADI1 (peptidyl arginine deiminase 1)
- NPIPB15 (nuclear pore complex interacting protein family member B15)
- CIAO3 (cytosolic iron-sulfur assembly component 3)
- TUT1 (terminal uridylyl transferase 1, U6 snRNA-specific)
- A2M (alpha-2-macroglobulin)
- RHBDF1 (rhomboid 5 homolog 1)
- IFI6 (interferon alpha inducible protein 6)
- HYAL2 (hyaluronidase 2)
- SLC5A5 (solute carrier family 5 member 5)
- SEC14L5 (SEC14 like lipid binding 5)
- BMP8B (bone morphogenetic protein 8b)
- TMC7 (transmembrane channel like 7)
- PCDHGA10 (protocadherin gamma subfamily A, 10)
- IFT140 (intraflagellar transport 140)
- MYBPH (myosin binding protein H)
- TRPV1 (transient receptor potential cation channel subfamily V member 1)
- GIT1 (GIT ArfGAP 1)
- SPINK2 (serine peptidase inhibitor Kazal type 2)
- TMEM209 (transmembrane protein 209)
- C5AR1 (complement C5a receptor 1)
- HCAR3 (hydroxycarboxylic acid receptor 3)
- ZNF32 (zinc finger protein 32)
- MED9 (mediator complex subunit 9)
- BIK (BCL2 interacting killer)
- TMA16 (translation machinery associated 16 homolog)
- KLK6 (kallikrein related peptidase 6)
- PTPRS (protein tyrosine phosphatase receptor type S)
- KIR2DS1 (killer cell immunoglobulin like receptor, two Ig domains and short cytoplasmic tail 1)
- SCAMP5 (secretory carrier membrane protein 5)
- PRKCE (protein kinase C epsilon)
- CEP41 (centrosomal protein 41)
- TNFRSF12A (TNF receptor superfamily member 12A)
- ZC4H2 (zinc finger C4H2-type containing)
- MUC3A (mucin 3A, cell surface associated)
- SPR (sepiapterin reductase)
- LOC100286895 (cell division cycle 27 homolog pseudogene)
- C5 (complement C5)
- SGCE (sarcoglycan epsilon)
- NXPE3 (neurexophilin and PC-esterase domain family member 3)
- H3C10 (H3 clustered histone 10)
- SALL2 (spalt like transcription factor 2)
- SLC38A12 (solute carrier family 38 member 12)
- RPL13P5 (ribosomal protein L13 pseudogene 5)
- VSIG10 (V-set and immunoglobulin domain containing 10)
- PADI2 (peptidyl arginine deiminase 2)
- CLCN2 (chloride voltage-gated channel 2)
- USP6NL (USP6 N-terminal like)
- RGL1 (ral guanine nucleotide dissociation stimulator like 1)
- NIPAL2 (NIPA like domain containing 2)
- PGPEP1 (pyroglutamyl-peptidase I)
- NPFFR1 (neuropeptide FF receptor 1)
- ABCA7 (ATP binding cassette subfamily A member 7)
- EEIG1 (estrogen-induced osteoclastogenesis regulator 1)
- TNNT1 (troponin T1, slow skeletal type)
- BTBD7 (BTB domain containing 7)
- WNT10B (Wnt family member 10B)
- CLCN6 (Cl-/H+ antiporter 6)
- DHX57 (DExH-box helicase 57)
- ZNF696 (zinc finger protein 696)
- FCGR1A (Fc gamma receptor Ia)
- ZNF668 (zinc finger protein 668)
- ZC3H12A (zinc finger CCCH-type containing 12A)
- VASH2 (vasohibin 2)
- NBEA (neurobeachin)
- CAND2 (cullin associated and neddylation dissociated 2 (putative))
- KMT5A (lysine methyltransferase 5A)
- ERAP2 (endoplasmic reticulum aminopeptidase 2)
- VN1R1 (vomeronasal 1 receptor 1)
- NRGN (neurogranin)
- TIMM22 (translocase of inner mitochondrial membrane 22)
- SULT1B1 (sulfotransferase family 1B member 1)
- HOXC8 (homeobox C8)
- CA11 (carbonic anhydrase 11 (inactive))
- LOC390998
- NME8 (NME/NM23 family member 8)
- SETD1A (SET domain containing 1A, histone lysine methyltransferase)
- ACO1 (aconitase 1)
- GID4 (GID complex subunit 4 homolog)
- URM1 (ubiquitin related modifier 1)
- EFNA3 (ephrin A3)
- FBXW4P1 (F-box and WD repeat domain containing 4 pseudogene 1)
- PLCB4 (phospholipase C beta 4)
- H4C6 (H4 clustered histone 6)
- GP1BA (glycoprotein Ib platelet subunit alpha)
- RFPL3 (ret finger protein like 3)
- EDAR (ectodysplasin A receptor)
- DNAJC1 (DnaJ heat shock protein family (Hsp40) member C1)
- IQCC (IQ motif containing C)
- H2AC17 (H2A clustered histone 17)
- KRT8P12 (keratin 8 pseudogene 12)
- TP53I3 (tumor protein p53 inducible protein 3)
- ADGRE3 (adhesion G protein-coupled receptor E3)
